Set: Tolcapone_HS-578T
Species: Homo sapiens
Database: Harmonizome dataset Tahoe Therapeutics Tahoe 100M Perturbation Atlas
Description: Tolcapone perturbation in HS-578T cell line (Tahoe Therapeutics)
Set type: drug perturbation
Association: gene-drug perturbation associations by differential expression of gene following drug perturbation
Measurement: gene expression by RNA-seq

Increased expression (100):
COL6A3 VEGFA MYH9 TRIO SPOCK1 DST NDRG1 ADAMTS6 PABPC1 KCNMA1 DOCK5 UBR5 TIMP3 NAV2 GBE1 CALD1 FN1 HDAC9 HIPK2 MBNL1 HMGA2 SPAG9 ASAP1 CDH13 MAP1B
LAMC1 IGF2BP2 PPP1R15A STC2 MACF1 VEGFC CD109 VCAN EGFR EIF4G1 SETD5 FLNA RBMS3 QKI BIRC6 PLEC FAM13A FMNL2 NKAIN3 LOXL2 CENPF MAP4K4 AXL IGFBP3 TAOK1
RBFOX2 TOP2A FLNB ERBIN SPTBN1 LMO7 SAMD4A ITGA5 HIVEP2 MYOF ADAM9 ATXN1 TSC22D2 LHFPL2 KIF13A BRD4 ERO1A ZFAND3 MMAB KPNA4 RAPGEF2 SMC4 PIEZO2 SLC2A1 KCNQ5
CSPP1 PTK2 HSPA1A HSPA9 ANLN PCM1 LPP CDH2 CRIM1 PICALM MRTFA MLLT10 GRB10 SLC38A2 PTPN14 NAV3 FOSL1 WAC HYOU1 TMF1 ARHGAP35 UBA6 EPS8 AGAP1 COPA

Decreased expression (100):
- GAPDH (glyceraldehyde-3-phosphate dehydrogenase)
- HSPA5 (heat shock protein family A (Hsp70) member 5)
- CXCL8 (C-X-C motif chemokine ligand 8)
- COL1A1 (collagen type I alpha 1 chain)
- MT2A (metallothionein 2A)
- HSP90B1 (heat shock protein 90 beta family member 1)
- STC1 (stanniocalcin 1)
- IER3 (immediate early response 3)
- TMSB10 (thymosin beta 10)
- NAMPT (nicotinamide phosphoribosyltransferase)
- CD44 (CD44 molecule (IN blood group))
- COL1A2 (collagen type I alpha 2 chain)
- TM4SF1 (transmembrane 4 L six family member 1)
- SERPINE1 (serpin family E member 1)
- RPS8 (ribosomal protein S8)
- RPL35A (ribosomal protein L35a)
- FTH1 (ferritin heavy chain 1)
- TPT1 (tumor protein, translationally-controlled 1)
- TMEM158 (transmembrane protein 158)
- IL6 (interleukin 6)
- HLA-B (major histocompatibility complex, class I, B)
- LGALS1 (galectin 1)
- ENO1 (enolase 1)
- PTGS2 (prostaglandin-endoperoxide synthase 2)
- COL3A1 (collagen type III alpha 1 chain)
- VIM (vimentin)
- OSMR (oncostatin M receptor)
- ACTG1 (actin gamma 1)
- RPL26 (ribosomal protein L26)
- SERPINE2 (serpin family E member 2)
- RPL34 (ribosomal protein L34)
- SLC39A14 (solute carrier family 39 member 14)
- TIMP1 (TIMP metallopeptidase inhibitor 1)
- RPL12 (ribosomal protein L12)
- S100A9 (S100 calcium binding protein A9)
- CANX (calnexin)
- LOC112694756 (uncharaterized LOC112694756)
- FTL (ferritin light chain)
- CLIC4 (CLIC family member 4)
- RPL11 (ribosomal protein L11)
- CALR (calreticulin)
- RACK1 (receptor for activated C kinase 1)
- ZBTB20 (zinc finger and BTB domain containing 20)
- STAT1 (signal transducer and activator of transcription 1)
- RPL30 (ribosomal protein L30)
- RPS3 (ribosomal protein S3)
- SRGN (serglycin)
- F3 (coagulation factor III, tissue factor)
- RPS24 (ribosomal protein S24)
- RPS6 (ribosomal protein S6)
- SLC5A3 (solute carrier family 5 member 3)
- RPLP0 (ribosomal protein lateral stalk subunit P0)
- EIF1 (eukaryotic translation initiation factor 1)
- RPL23 (ribosomal protein L23)
- GNAS (GNAS complex locus)
- RPL8 (ribosomal protein L8)
- ERRFI1 (ERBB receptor feedback inhibitor 1)
- RPS25 (ribosomal protein S25)
- INHBA (inhibin subunit beta A)
- PAPPA (pappalysin 1)
- AHNAK (AHNAK nucleoprotein)
- PTMA (prothymosin alpha)
- RPS13 (ribosomal protein S13)
- LDHA (lactate dehydrogenase A)
- S100A6 (S100 calcium binding protein A6)
- RPL28 (ribosomal protein L28)
- RPS5 (ribosomal protein S5)
- RPS16 (ribosomal protein S16)
- RPL7 (ribosomal protein L7)
- RIGI (RNA sensor RIG-I)
- IFI6 (interferon alpha inducible protein 6)
- ISG15 (ISG15 ubiquitin like modifier)
- RPLP1 (ribosomal protein lateral stalk subunit P1)
- RPS19 (ribosomal protein S19)
- ST3GAL1 (ST3 beta-galactoside alpha-2,3-sialyltransferase 1)
- RPS27A (ribosomal protein S27a)
- FKBP10 (FKBP prolyl isomerase 10)
- CAVIN1 (caveolae associated protein 1)
- ICAM1 (intercellular adhesion molecule 1)
- IGFBP7 (insulin like growth factor binding protein 7)
- RPL13A (ribosomal protein L13a)
- HAS2 (hyaluronan synthase 2)
- RPS21 (ribosomal protein S21)
- RPL37A (ribosomal protein L37a)
- RPL5 (ribosomal protein L5)
- RPS12 (ribosomal protein S12)
- P4HA2 (prolyl 4-hydroxylase subunit alpha 2)
- RPL37 (ribosomal protein L37)
- ASPH (aspartate beta-hydroxylase)
- RPS11 (ribosomal protein S11)
- UBC (ubiquitin C)
- MMP3 (matrix metallopeptidase 3)
- RPL27 (ribosomal protein L27)
- RPL19 (ribosomal protein L19)
- CALM1 (calmodulin 1)
- SLC25A37 (solute carrier family 25 member 37)
- RPL31 (ribosomal protein L31)
- IL6ST (interleukin 6 cytokine family signal transducer)
- TMSB4X (thymosin beta 4 X-linked)
- RPL9 (ribosomal protein L9)
